CPC004 PC3 6H-suloctidil-10.0
Homo sapiens, Enrichr library LINCS L1000 Chem Pert

Set type: genes differentially expressed after treatment with a drug or compound
Resource: https://clue.io/

Up-regulated or higher (19):
ABCC3, ABCF2, ADCY2, AMZ2, APOOL, ATP2B2, BCR, CCDC144A, CDK1, DKC1, DNAJC9, DYNC1LI2, FLJ42627, NOTCH1, PLS1, PTK2B, RITA1, TCERG1, TRAPPC3

Down-regulated or lower (12):
- ALG6 (ALG6 alpha-1,3-glucosyltransferase)
- ARPC2 (actin related protein 2/3 complex subunit 2)
- CCL18 (C-C motif chemokine ligand 18)
- FZD1 (frizzled class receptor 1)
- HUS1 (HUS1 checkpoint clamp component)
- IFT74 (intraflagellar transport 74)
- IL21R (interleukin 21 receptor)
- IL22RA1 (interleukin 22 receptor subunit alpha 1)
- NIPSNAP1 (nipsnap homolog 1)
- NPAS2 (neuronal PAS domain protein 2)
- NTRK2 (neurotrophic receptor tyrosine kinase 2)
- PRKG1 (protein kinase cGMP-dependent 1)
